# CPC017 MCF7 24H-calpeptin-10.0

Organism: Homo sapiens
Source: Enrichr library LINCS L1000 Chem Pert
Set type: genes differentially expressed after treatment with a drug or compound
Resource: https://clue.io/

Up-regulated or higher (10):
- ABI2 (abl interactor 2)
- ASRGL1 (asparaginase and isoaspartyl peptidase 1)
- BABAM2 (BRISC and BRCA1 A complex member 2)
- CACNA1D (calcium voltage-gated channel subunit alpha1 D)
- CD44 (CD44 molecule (IN blood group))
- IFNA2 (interferon alpha 2)
- INSIG1 (insulin induced gene 1)
- RRAGA (Ras related GTP binding A)
- TPI1 (triosephosphate isomerase 1)
- TSPAN3 (tetraspanin 3)

Down-regulated or lower (8):
NRCAM CD24 ZNF83 DDX47 KCNA10 AFF1 ZNF768 EIF5A
